Organism: Homo sapiens
Source: Enrichr library LINCS L1000 Chem Pert
Set type: genes differentially expressed after treatment with a drug or compound
Resource: https://clue.io/

Up-regulated or higher (10):
- AGL (amylo-alpha-1,6-glucosidase and 4-alpha-glucanotransferase)
- CAPG (capping actin protein, gelsolin like)
- CYP1A2 (cytochrome P450 family 1 subfamily A member 2)
- ENDOU (endonuclease, poly(U) specific)
- KCNK5 (potassium two pore domain channel subfamily K member 5)
- MVB12B (multivesicular body subunit 12B)
- NPAT (nuclear protein, coactivator of histone transcription)
- PNLIPRP2 (pancreatic lipase related protein 2 (gene/pseudogene))
- TJAP1 (tight junction associated protein 1)
- TNFRSF25 (TNF receptor superfamily member 25)

Down-regulated or lower (4):
ARFIP2 ARID5B CASP2 EIF4A1

Gene list: CPC005 MCF7 6H-y-27632-10.0
